CPC006 SW620 6H-pi 103 hydrochloride-11.1
Homo sapiens, Enrichr library LINCS L1000 Chem Pert

Set type: genes differentially expressed after treatment with a drug or compound
Resource: https://clue.io/

Up-regulated or higher (41):
CA4, CD8B, CASP6, CXCR4, RNF19A, INF2, IPPK, FBXO9, GCAT, ADCY3, RAC2, PLA2G2E, ARPC2, AKR1C1, EI24, EBP, PSMA7, ANK2, CALU, TP53, CEBPD, ABR, OTUB1, RECK, PLPBP,
EIF1AX, HK1, ACTG1, AGAP2, UBR5, ITGA4, CAPN10, DNAH3, BABAM2, FDFT1, DDR2, CCNA2, HDAC6, DUT, GPER1, ATP6V0A1

Down-regulated or lower (51):
- ABCE1 (ATP binding cassette subfamily E member 1)
- ADAMTS7 (ADAM metallopeptidase with thrombospondin type 1 motif 7)
- AMZ2 (archaelysin family metallopeptidase 2)
- APC2 (APC regulator of Wnt signaling pathway 2)
- ARHGAP25 (Rho GTPase activating protein 25)
- BRD3OS (BRD3 opposite strand)
- BZW1 (basic leucine zipper and W2 domains 1)
- CA12 (carbonic anhydrase 12)
- CALU (calumenin)
- CD40 (CD40 molecule)
- CHMP6 (charged multivesicular body protein 6)
- CLSTN1 (calsyntenin 1)
- CYB5B (cytochrome b5 type B)
- DNAJB1 (DnaJ heat shock protein family (Hsp40) member B1)
- DNPH1 (2'-deoxynucleoside 5'-phosphate N-hydrolase 1)
- DPY19L2P2 (DPY19L2 pseudogene 2)
- ETF1 (eukaryotic translation termination factor 1)
- EXOSC5 (exosome component 5)
- FHL2 (four and a half LIM domains 2)
- FOXO1 (forkhead box O1)
- FTCD (formimidoyltransferase cyclodeaminase)
- GABPB1 (GA binding protein transcription factor subunit beta 1)
- GM2A (ganglioside GM2 activator)
- HADHA (hydroxyacyl-CoA dehydrogenase trifunctional multienzyme complex subunit alpha)
- ICAM1 (intercellular adhesion molecule 1)
- IGFBP1 (insulin like growth factor binding protein 1)
- IGFBP2 (insulin like growth factor binding protein 2)
- IGHM (immunoglobulin heavy constant mu)
- IL16 (interleukin 16)
- KLHL21 (kelch like family member 21)
- KNOP1 (lysine rich nucleolar protein 1)
- KRT8P12 (keratin 8 pseudogene 12)
- LDAH (lipid droplet associated hydrolase)
- MELK (maternal embryonic leucine zipper kinase)
- NALF2 (NALCN channel auxiliary factor 2)
- NOP14-AS1 (NOP14 antisense RNA 1)
- NPEPL1 (aminopeptidase like 1)
- NRXN2 (neurexin 2)
- PDIA6 (protein disulfide isomerase family A member 6)
- PDLIM1 (PDZ and LIM domain 1)
- PHGDH (phosphoglycerate dehydrogenase)
- PKLR (pyruvate kinase L/R)
- PLEKHM1 (pleckstrin homology and RUN domain containing M1)
- RALGDS (ral guanine nucleotide dissociation stimulator)
- REEP4 (receptor accessory protein 4)
- RPA1 (replication protein A1)
- RREB1 (ras responsive element binding protein 1)
- SMC4 (structural maintenance of chromosomes 4)
- SOX11 (SRY-box transcription factor 11)
- ST3GAL5 (ST3 beta-galactoside alpha-2,3-sialyltransferase 5)
- TSPAN4 (tetraspanin 4)
